# Transcriptomic Analysis Myosin Iia-Deficient GSE113114 1

Organism: Mus musculus
Source: Enrichr library RNAseq Automatic GEO Signatures Mouse
Set type: genes differentially expressed between conditions of a GEO RNA-seq study

Up-regulated or higher (248):
3425401B19Rik, 9130401M01Rik, Adgrd1, Adh5, Adtrp, AI607873, Akirin1-ps, Alpk1, Amd-ps4, Amer1, Ankrd33b, Aox4, Arhgap18, Arhgap8, Arl14epl, Asap1, Atp6v0d1, Bag5, BC051142, Bco2, Bhlha15, Birc3, Bub1b, Cabyr, Camk4,
Capza1-ps1, Ccar2, Ccdc171, Cd180, Cd276, Cep55, Chchd5, Clcn1, Cndp2, Cops5, Creld1, Cybrd1, Ddx25, Dgcr6, Dhrs1, Hrh2, Dnah11, Dnd1, Dusp6, Ehd3, Esco1, Faap24, Fam219b, Fancf, Fas,
Fbxw20, Fgr, Fhit, Fhl4, Ficd, Fkbp6, Fnbp1l, Gamt, Gcm2, Gdpgp1, Glis3, Gm10273, Gm11212, Gm12191, Gm12463, Gm13213, Gm13237, Gm13776, GM14548, Gm16027, Gm16274, Gm19345, Gm21854, Gm28253, Gm42958,
Gm44833, Gm4767, Gm5900, Gm6055, Gm6741, Gm7429, Gm8276, Gng2, Gpatch3, Grem1, Gsk3a, Gstm4, H2af-ps2, Hdac9, Hhex, Hmox1, Hspa1l, Hspg2, Ier5, Ighv1-5, Igkv4-55, Igkv6-32, Iglv1, Il12a, Il20rb,
Insig1, Isca2, Itih5, Itk, Kcnc1, Lemd1, Lilrb4a, Lmo2, Loxl1, Lrrc42, Lta, Lurap1, Ly6c1, Maneal, Mapk12, Mast4, Mesd, Mfge8, Micu2, Mme, Mpg, Mrc2, mt-Atp6, mt-Atp8, mt-Cytb,
mt-Nd1, mt-Nd2, mt-Nd3, mt-Nd4, mt-Nd4l, mt-Nd5, mt-Nd6, Mtap, Mttp, Mybpc2, Myo10, Myo3b, Myo5b, Myom1, N4bp3, Nagk, Ncoa1, Ndufs5, Nectin4, Nhs, Nox1, Tec, Nubp1, Id3, Orm3,
Osbpl1a, Pam16l, Pcsk4, Peak1, Pex12, Phax, Pigr, Pira2, Pira2-ps1, Polr2d, Polr3b, Ppfibp2, Ppp1ccb, Ppp1r3f, Prss16, Pxk, Rbm3, Rhox4d, Rnf24, Rnf43, Rpl23a-ps3, Rpl3-ps1, Rpl34-ps1, Rpl5, Rpp40,
Rps19-ps3, Rps2-ps4, Rrs1, Rsl1, Rwdd3, Rxra, Sarnp, Sbsn, Schip1, Sec22c, Selenbp1, Serpinb1a, Sertad1, Shisal1, Skap1, Slamf1, Slc14a1, Slc25a33, Slc41a3, Slc48a1, Slfn10, Smarcd3, Smim8, Snap47, Sort1,
Sp6, Spaca1, Spmip1, Spry4, Srl, Stap1, Stard4, Stk32b, Swap70, Swsap1, Taf11, Taf13, Taf4b, Taf5l, TCTE3, Tdo2, Tgfb3, Thoc6, Timm9, Timp2, Tincr, Tmed1, Tmem240, Tmem254, Tmem88,
Tnf, Traf1, Trappc12, Tshb, Tspyl3, Tubb4a, Ubash3b, Utp3, Vim, Vmn2r-ps114, Vps26c, Wdr38, Wdr83, Wnt16, Yy2, Zfp125, Zfp27, Zfp354c, Zfp41, Zfp810, Zfp830, Zhx2, Zkscan17

Down-regulated or lower (250):
Il10ra, Sorbs3, Gm2427, Gm5784, Gm6963, Slc22a23, Ttc38, Zfp948, Gm28778, Acot6, Spag1, Plac8, Insl3, Klf3, Gclm, RP23-354L15.1, Sema6b, Nr4a2, Tgfbi, Fbxw21, Cdc42ep4, Abcc5, Zfp53, Zfp703, Gm7993,
Tnfrsf19, Tmem86b, Gbp8, Ass1, Camk2d, Rpl14-ps1, Il6st, Tcn2, Gm11737, Tent5c, Hspe1-ps2, S100a9, Ngp, Mettl28, Plekha5, Gm15765, Mok, C1qtnf12, Zfp36l2, RP23-108H19.3, Nrros, Cbx6, Gm336, Ccnd2, Oaf,
Tnfrsf1b, Anxa2, Lrrc8a, Glo1, Loxl4, Astl, Gm20517, Capza1, Wfdc17, Gm10251, Id2, Atp6v1g1, Chil5, Ccp110, Fcrlb, Adgre1, Arxes2, Styx, Dtx1, Gm15824, Nab1, Igha, Parpbp, Fmo1, Pin4-ps,
GM9864, Pde4c, Ighg1, Usp28, Ighg3, Ddit4, S1pr1, Gm12397, Zfp605, Cxcr4, Socs3, Pla2g12a, Hps6, Glt8d1, Hs3st1, Ptger4, Camp, Rpl17-ps5, Gm15739, P2ry10, Gm21988, Gpr171, Serpinf1, Slfn2, Gm16166,
Tg, Apobec3, Gm14137, Abca1, Gm26622, Nr4a3, Bcl2l1, Spns2, Gm9504, Hspe1, Pdzd2, Gm11805, Wdfy1, Dusp1, AC149090.1, Rps3a3, Sla, Klra4, Gvin-ps2, Dck, Kansl3, Tubb2a, Sgms1, Sdc1, Map1lc3a,
Cfap74, Loxl2, Pramel4, Ahr, Slc2a6, Cyth3, Sestd1, Lifr, Cldnd1, Peli1, Mfhas1, Gm16867, Bhlhe40, Itga6, Pmepa1, Ccne2, Ccdc9b, Gm12696, Lonrf1, Gm44011, Gm43442, Bbs7, 2510009E07Rik, Zfp985, RP23-457I3.2,
Ptges3, Dnajc12, Retnlg, Gm15459, Art4, Zfp975, Nanp, Acp5, Bub1, Gm26983, Tgif1, Mki67, Gm17976, Lcn2, Arhgap24, Ccnd3, Chst11, Klra13-ps, Ceacam2, Trps1, Nid1, Gm6344, Trim25, Wasl, B3gnt7,
Prkar2a, Mpeg1, Hepacam2, Kif19a, Pilra, Hnrnph3, Crem, Med12l, Cisd2, Frmd7, Zfp52, H2bc6, Gm12808, Apoe, Csf2rb, Hspa8, Tmem51, Neil1, Pde4a, Zfp781b, Gm10097, B4galt5, Tcf19, Csprs, Zfp51,
Cnnm2, Nt5dc3, Myh9, Thbd, Sytl1, Ighg2b, Ets2, Dip2c, Sema4b, Fcrl5, Gm16546, Cfap418, Gm12034, Havcr1, Gm7582, Pcdhgb6, Grhl1, C5ar1, Txnip, Laptm4b, Smim1, Xlr3b, Rps13-ps4, Adamts6, Cdr2l,
Stam, Tsc22d3, Ccdc117, Gm13665, Sik1, Rap1gap2, Wdr91, Plin3, Ltf, Ifi211, Noxo1, Gm17072, Cbx7, Nlrc5, Vps9d1, Gm9083, Mreg, Cntf, Arhgef18, Igflr1, Ndc80, Slc66a3, Pfas, Frrs1, Ext1

Study: GSE113114
